Organism: Homo sapiens
Source: CM4AI KOLF21J CRISPRi Gene Perturbation Atlas, Harmonizome

Up-regulated genes (226):
AANAT, ABCA13, ADGRG4, AIM2, ALDOA, ALDOB, AMPD1, ANGPTL6, ANKRD30A, ANKRD33, ASB15, ASPHD2, ATL1, BCL2A1, BLNK, BMX, C16orf78, C1orf105, C22orf42, C2orf42, C3AR1, C3orf80, C7, CAPN14, CATSPER3,
CCDC154, CCL27, CCL28, CD163, CD38, CDK5R2, CELA2A, CETP, CFAP263, CFB, CHI3L1, CLBA1, CLXN, CPB2, CPLX4, CREB3L4, CREBBP, CRMP1, CRYAA, CSNK2A2IP, CTRL, CX3CL1, CX3CR1, CXCL11, CYSLTR1,
DBH, DCLK1, DCLK3, DDI1, DNAJC5B, DRC7, EDAR, EIF2AK4, EIF2S3B, ELOVL5, EN2, ERN1, FAM240A, FGL1, FGR, FNBP1, FOXI2, GALP, GCOM1, GKN2, GLYATL1B, GOLM2, GPD1, GRAP, GRAP2,
GREM1, GSDMA, GSTA2, GTPBP10, H3C14, H4C14, HHATL, HNF1B, HNRNPA3, HTR6, IDI2, IDO2, IFITM2, IL26, IL36R, IQCF2, IRAK1, IRAK2, ITGA11, IZUMO3, KCNH3, KCNS1, KLHL5, KRT14, LARGE1,
LINGO2, LIX1, LOC124903372, LOC124906010, LRRN4CL, LSM7, LY6L, MAGEB17, MAMDC4, MBOAT4, MEIKIN, MEPE, MFAP5, MGAT4D, MISP, MRM1, MSMB, MYPN, NABP1, NCOR1, NDUFA1, NEU4, NGB, NKX2-6, NLGN1,
NLRP3, NLRP5, NMUR1, NOTCH2NLB, NPAP1, NPR3, NR1H4, NRGN, NSG1, NUSAP1, OLIG3, OR1A1, OR2L2, OR3A1, OR56A3, OR56B1, OR5A2, OR6F1, P2RY6, PARP3, PARVG, PAX8, PCDHA10, PCDHA7, PCDHB11,
PCDHGC4, PIEZO2, PIGZ, PKDREJ, PLAAT2, PMIS2, PON3, PRG4, PSG8, PTPRQ, REG1A, RGCC, RIPPLY2, RNASE6, RNF133, RNF227, RPS6KA4, RTP4, SAMD8, SAMD9, SCN10A, SEC14L3, SEMA3G, SERPINB2, SERPINB3,
SERPINB8, SERTM1, SHPK, SIGLEC1, SIRPB2, SIX2, SLC13A2, SLC22A7, SLC25A34, SLC2A5, SLC30A2, SLC31A2, SLC38A11, SLC45A2, SLC6A16, SMIM35, SMPX, SNX8, SPATA9, SPNS3, SRL, STAP1, TACSTD2, TBC1D28, TBX20,
TECRL, TESPA1, TEX101, TEX38, TFDP1, TGM1, TIGD5, TKTL1, TM6SF1, TMA7B, TMEM119, TMEM52B, TNFRSF18, TNFRSF21, TPSD1, TREML4, TRH, TRIM52, TSHZ1, TUBAL3, TXLNB, UPK3B, VCX3A, VWA7, ZIC4,
ZNF205

Silenced gene: ZSWIM4
